Silenced gene: MLYCD
Species: Homo sapiens
Database: CM4AI KOLF21J CRISPRi Gene Perturbation Atlas, Harmonizome

Up-regulated genes (212):
ABCC11, ABCC3, ABCG5, ADAM22, ADRA1B, AKR1C2, AKT1S1, AMH, AOC1, ASGR2, ASIC4, ASS1, ASTN2, ATOH8, ATP1B3, ATP2B3, B3GNT6, B4GALNT1, BNIP5, C11orf16, C13orf46, C1QL2, C1QTNF9B, C5orf58, C9orf43,
CACNG2, CADM3, CAPN9, CCNJL, CD6, CD80, CEACAM16, CELA2A, CELF5, CEMP1, CHRD, CHRM1, CIMIP2C, CLDN14, CLUH, CNTF, CNTN1, CNTN5, COL4A1, COMMD10, CSNK1G1, CSNK2A3, CTRC, CXCL14, CYB5R1,
CYP3A4, CYSRT1, DAND5, DDX53, DESI2, DNAAF1, DNAH12, DNAH8, DSG3, DUOXA1, DUS3L, EDARADD, EIPR1, ELAVL1, ELOA2, ENPP6, ERFL, FAM187B, FAM9C, FBXO40, FBXW9, FGF21, FMO1, FNDC8, FPR2,
FPR3, FRK, GABRD, GAD2, GAL3ST2, GAPVD1, GFPT2, GLMP, GNA15, GOLGA6C, GPNMB, GPR17, H2AC8, H4C12, HBZ, HGD, HGFAC, HHLA2, HSD17B13, HSPA12B, HSPA1L, IGIP, ITPKA, KCNK7, KIF2B,
KL, KLF1, KLHL1, KLHL33, KLHL6, KRT76, KRT80, LEP, LPA, LRRC15, LRRC31, LVRN, LY6S, MAL, MECR, MFSD2A, MIDEAS, MST1, MSX1, MT1F, MTERF1, MUC20, MYH13, NADSYN1, NAPEPLD,
NLRP7, NOP16, NRN1, NTN5, NYX, OR1B1, OR2A1, OR6X1, OTP, OTUD6A, P2RY2, PARVG, PAWR, PAX6, PCDH20, PCSK9, PHC3, PILRB, PIRT, PITPNC1, PLA2G2C, PLAAT4, PLCZ1, PLOD3, PODN,
POLE2, PPDPFL, PRR15L, PRSS41, PTGER4, PTGFR, PTGS1, RANBP3L, RASA4, RASAL3, RASL10A, RECQL, RFPL3, RHOQ, RLBP1, RTL5, SAA2, SCARA5, SCEL, SCIMP, SCNN1D, SEC14L2, SELPLG, SIM2, SIRPB2,
SLC22A10, SLC23A3, SLC25A45, SLC26A11, SLC26A5, SLC38A11, SLC5A11, SMIM22, SPATA22, SPX, SRD5A2, SYNPO2L, TAS2R30, TBC1D21, TEX101, TEX35, TF, THPO, TLR8, TMEM175, TMEM217, TP63, TPPP3, TRMT2B, TRPM8,
TRPV5, TSPAN19, TTC36, UCP1, VMO1, VWA3B, WNT16, WNT3A, WWC1, ZCCHC18, ZNF567, ZNG1B
